Organism: Homo sapiens
Source: Harmonizome dataset Carcinogenome Chemical Perturbation Carcinogenicity Signatures
Set type: small molecule perturbation
Association: gene-small molecule perturbation associations by differential expression of gene following small molecule perturbation
Measurement: gene expression by L1000 assay

Increased expression (93):
- AGR2 (anterior gradient 2, protein disulphide isomerase family member)
- PHKA1 (phosphorylase kinase regulatory subunit alpha 1)
- SNAP25 (synaptosome associated protein 25)
- SPAG4 (sperm associated antigen 4)
- AGL (amylo-alpha-1,6-glucosidase and 4-alpha-glucanotransferase)
- PLCB3 (phospholipase C beta 3)
- HMOX1 (heme oxygenase 1)
- REEP2 (receptor accessory protein 2)
- NSG2 (neuronal vesicle trafficking associated 2)
- EMC9 (ER membrane protein complex subunit 9)
- ZFPM1 (zinc finger protein, FOG family member 1)
- TUT1 (terminal uridylyl transferase 1, U6 snRNA-specific)
- NMNAT2 (nicotinamide nucleotide adenylyltransferase 2)
- ACBD4 (acyl-CoA binding domain containing 4)
- INA (internexin neuronal intermediate filament protein alpha)
- EVC (EvC ciliary complex subunit 1)
- ABCF3 (ATP binding cassette subfamily F member 3)
- FUT5 (fucosyltransferase 5)
- COMP (cartilage oligomeric matrix protein)
- CNTFR (ciliary neurotrophic factor receptor)
- FNDC4 (fibronectin type III domain containing 4)
- APOBEC3F (apolipoprotein B mRNA editing enzyme catalytic subunit 3F)
- PSMB9 (proteasome 20S subunit beta 9)
- CD2BP2 (CD2 cytoplasmic tail binding protein 2)
- TARBP2 (TARBP2 subunit of RISC loading complex)
- ARHGEF5 (Rho guanine nucleotide exchange factor 5)
- DBH (dopamine beta-hydroxylase)
- B3GNT4 (UDP-GlcNAc:betaGal beta-1,3-N-acetylglucosaminyltransferase 4)
- PRDM12 (PR/SET domain 12)
- MYOD1 (myogenic differentiation 1)
- NOC2L (NOC2 like nucleolar associated transcriptional repressor)
- SLC6A11 (solute carrier family 6 member 11)
- KCNF1 (potassium voltage-gated channel modifier subfamily F member 1)
- ADAMTS13 (ADAM metallopeptidase with thrombospondin type 1 motif 13)
- EIF2B4 (eukaryotic translation initiation factor 2B subunit delta)
- SNAP91 (synaptosome associated protein 91)
- MORN1 (MORN repeat containing 1)
- SRPK3 (SRSF protein kinase 3)
- RUNDC3A (RUN domain containing 3A)
- TSPYL2 (TSPY like 2)
- WDR7 (WD repeat domain 7)
- KIAA0513 (KIAA0513)
- ZSCAN2 (zinc finger and SCAN domain containing 2)
- NEFM (neurofilament medium chain)
- DUSP28 (dual specificity phosphatase 28)
- C2CD5 (C2 calcium dependent domain containing 5)
- ACTL6B (actin like 6B)
- AMBRA1 (autophagy and beclin 1 regulator 1)
- HS3ST3A1 (heparan sulfate-glucosamine 3-sulfotransferase 3A1)
- SLC26A1 (solute carrier family 26 member 1)
- NGB (neuroglobin)
- RDH16 (retinol dehydrogenase 16)
- PADI1 (peptidyl arginine deiminase 1)
- GAD1 (glutamate decarboxylase 1)
- GSTT2B (glutathione S-transferase theta 2B)
- CHRNG (cholinergic receptor nicotinic gamma subunit)
- PSPN (persephin)
- CEBPD (CCAAT enhancer binding protein delta)
- FRRS1L (ferric chelate reductase 1 like)
- MAP3K10 (mitogen-activated protein kinase kinase kinase 10)
- RSBN1 (round spermatid basic protein 1)
- STN1 (STN1 subunit of CST complex)
- TCEAL1 (transcription elongation factor A like 1)
- CACNA1S (calcium voltage-gated channel subunit alpha1 S)
- PDCD1 (programmed cell death 1)
- MBD1 (methyl-CpG binding domain protein 1)
- TAGLN3 (transgelin 3)
- SNCA (synuclein alpha)
- SYP (synaptophysin)
- COL17A1 (collagen type XVII alpha 1 chain)
- CHRNB2 (cholinergic receptor nicotinic beta 2 subunit)
- ADGRB1 (adhesion G protein-coupled receptor B1)
- RGS4 (regulator of G protein signaling 4)
- MRM1 (mitochondrial rRNA methyltransferase 1)
- BEX2 (brain expressed X-linked 2)
- TRIM8 (tripartite motif containing 8)
- CYP2W1 (cytochrome P450 family 2 subfamily W member 1)
- ARMC7 (armadillo repeat containing 7)
- LOC128125814 (uncharacterized LOC128125814)
- PHYHIP (phytanoyl-CoA 2-hydroxylase interacting protein)
- POLL (DNA polymerase lambda)
- MCRS1 (microspherule protein 1)
- SCG3 (secretogranin III)
- NELL1 (neural EGFL like 1)
- NLRP4 (NLR family pyrin domain containing 4)
- NAXD (NAD(P)HX dehydratase)
- SGF29 (SAGA complex associated factor 29)
- UBA7 (ubiquitin like modifier activating enzyme 7)
- DERA (deoxyribose-phosphate aldolase)
- SPRED2 (sprouty related EVH1 domain containing 2)
- GNL1 (G protein nucleolar 1)
- ZNF419 (zinc finger protein 419)
- CDCA4 (cell division cycle associated 4)

Decreased expression (56):
- HMG20B (high mobility group 20B)
- PRPF4 (pre-mRNA splicing tri-snRNP complex factor PRPF4)
- CNDP2 (carnosine dipeptidase 2)
- FASTKD5 (FASTK mitochondrial RNA regulator 5)
- PCNA (proliferating cell nuclear antigen)
- SLC35F2 (solute carrier family 35 member F2)
- UBE3C (ubiquitin protein ligase E3C)
- MSN (moesin)
- FKBP1C (FKBP prolyl isomerase family member 1C)
- TMEM230 (transmembrane protein 230)
- IDH3B (isocitrate dehydrogenase (NAD(+)) 3 non-catalytic subunit beta)
- MFSD12 (major facilitator superfamily domain containing 12)
- THAP11 (THAP domain containing 11)
- SLC31A1 (solute carrier family 31 member 1)
- COTL1 (coactosin like F-actin binding protein 1)
- VAT1 (vesicle amine transport 1)
- DDRGK1 (DDRGK domain containing 1)
- CSNK2A2 (casein kinase 2 alpha 2)
- FKBP1A (FKBP prolyl isomerase 1A)
- NAA35 (N-alpha-acetyltransferase 35, NatC auxiliary subunit)
- SNRPB (small nuclear ribonucleoprotein polypeptides B and B1)
- RASSF2 (Ras association domain family member 2)
- ATP6V1G1 (ATPase H+ transporting V1 subunit G1)
- KMT5A (lysine methyltransferase 5A)
- TPM4 (tropomyosin 4)
- NSFL1C (NSFL1 cofactor)
- CAB39 (calcium binding protein 39)
- KBTBD11 (kelch repeat and BTB domain containing 11)
- ITPA (inosine triphosphatase)
- POLE3 (DNA polymerase epsilon 3, accessory subunit)
- IMPA2 (inositol monophosphatase 2)
- PSMD5 (proteasome 26S subunit, non-ATPase 5)
- GNA13 (G protein subunit alpha 13)
- MAP2K2 (mitogen-activated protein kinase kinase 2)
- CDS2 (CDP-diacylglycerol synthase 2)
- NES (nestin)
- PSMB7 (proteasome 20S subunit beta 7)
- ANKRD27 (ankyrin repeat domain 27)
- PCBD1 (pterin-4 alpha-carbinolamine dehydratase 1)
- AGTPBP1 (ATP/GTP binding carboxypeptidase 1)
- AGPS (alkylglycerone phosphate synthase)
- TNNC1 (troponin C1, slow skeletal and cardiac type)
- NCK2 (NCK adaptor protein 2)
- OXA1L (OXA1L mitochondrial inner membrane insertase)
- NOP56 (NOP56 ribonucleoprotein)
- KRT14 (keratin 14)
- BSPRY (B-box and SPRY domain containing)
- ABHD17B (abhydrolase domain containing 17B, depalmitoylase)
- CHST11 (carbohydrate sulfotransferase 11)
- SLC17A9 (solute carrier family 17 member 9)
- DSG2 (desmoglein 2)
- CAPNS1 (calpain small subunit 1)
- CDK6 (cyclin dependent kinase 6)
- RNF220 (ring finger protein 220)
- GATM (glycine amidinotransferase)
- SNX24 (sorting nexin 24)

Gene set: CRCGN017_MCF10A.TP53.M_24H:C06
leflunomide 11.11 um perturbation at 24 h in MCF10A.TP53.M (Carcinogenome)
